Organism: Mus musculus
Source: Enrichr library Gene Perturbations from GEO
Set type: genes differentially expressed after knockdown, knockout, mutation or overexpression of the named gene
Resource: http://www.ncbi.nlm.nih.gov/geo/

Up-regulated or higher (306):
Isyna1 Nsfl1c H2-T22 H3f5 Helz2 Cyb5a Arhgef3 Srrm2 Tpm3 Ly6a H2-D1 Clec2d Samd9l Selenop H2-Q7 Cyba Parp14 Ifi30 Marcks Ms4a1 Gltp Gbp8 Ifi205 Wars1 Actg1
Vcp Swap70 AW112010 Parp9 Tap2 Ifi35 Cd79b Arhgef1 Lgals9 Tagap1 Evl BC094435 Rpl28 B4galnt1 Cotl1 Ly6c1 Ighg Cd83 Rplp2 Gnb2 Xlr4c Gm3579 Zbp1 Dock11 Gpr171
Cd2 Clk1 S100a11 Psenen Eno1 Igkv6-23 Isg15 Gm16409 Bach1 Cd3d Ltb Plgrkt Plcxd2 Efhd2 Cox7a2l Cd28 Fdps Rgs10 Snord47 Psme2 Rpl36a Gm10335 Apol7c Gvin1 Smap2
Ighm Ctss Ifit1 Tmem87a Birc2 Morf4l1-ps1 Sh3bgrl3 H2-Q6 Rpl8 Rpl39-ps1 Iqgap1 Ets1 Kbtbd11 Cd274 Jarid2 Klf2 AI506816 Pttg1 Paip2 Nr4a1 Cd74 Sidt2 Samhd1 Lsp1 Mcl1
Cnn2 Rpl34 Tspan13 Rtp4 Rnf19a 1200016E24RIK Ifngr1 Ecm1 Serpina3g Zfp36 Ndufa13 Poldip3 Irf2 Txnip Ccndbp1 Gbp10 Ubc Mbnl1 Stat4 Gm8221 Sat1 Ctse Il4i1b Gnai2 Ifi47
Ms4a4c Daxx Nmi Nlrc5 Phlpp1 Irf1 Psap Selplg Tnfrsf9 Sqstm1 Rps3a1 LOC100504949 Hdac7 Tgtp1 2410006H16Rik Stat1 Crlf2 Ifit2 Skil Gbp7 Gimap3 Atp11b Casp8 Cytip Fxyd5
Rpl4 Gdpd3 Ephx1 Calr Irf8 H2-K1 Psmb9 Rplp0 Cd5 Gpsm3 Selenow Irgm1 Igkv9-120 Gbp6 Cd3e Tprg1l Rplp1 Igkv8-30 Tapbp Bach2 Hmgcs1 Atp6ap2 Clic4 Rnaset2b Srgn
Gimap8 Ifi209 Pdcd4 Tmbim6 Sell Gimap4 Adat2 Tbx21 Spry1 Xaf1 Stk17b Irf7 Tmem50a Ms4a4b Gimap6 Pou2af1 Heca Oaz1 Gstp1 H2az1 Emc2 Nfkbie Dbnl Tgfb1 Irf9
Snhg8 Zmpste24 Limd2 Itm2c H2-Ab1 Btla Jchain Uba52 Irgm2 Fth1 Arhgdib Cd79a Amfr Cd52 Itm2b Gm10268 Sdhb Aurkaip1 Rpl11 Rabac1 Cnp Btg2 Ly6e Egr1 Gabarap
Ago2 Il18r1 Tmsb10 Ifi27l2a Trp53inp1 Rps6-ps4 Coro1a H2-Aa Ikbke Laptm5 Pkib Ccl5 Gm5526 Cdc42se2 Ighg1 Dgka Trim30a Ifit1bl1 Sqle Plac8 Sesn3 LOC100044627 Dazap2 Jak1 Arl6ip5
H2-T23 Ywhaz Ptprc Igtp Iglc3 Gm5805 Eef1e1 E430024C06RIK Mir17hg Saraf Tmem123 Gbp3 Vps28 Ifi211 Nfe2l1 Mndal Cd27 Iglc2 Ms4a6b Ifit3 Nfkbia Ypel3 H2-Eb1 Dtx3l Rpl17-ps10
Fau Gm20559 Birc3 Plaat3 Rasa3 Izumo1r Ucp2 Shisa5 Rftn1 Gmfg Ifi203 C030046G05 Tmem71 Akr1a1 Itm2a Ccr7 Hmgn2-ps1 Rpl13a Msn Slc44a2 Macroh2a1 Apol7b LOC433053 Lrp10 Rpl35a
Mat2b Ly86 Gbp2 Mreg B230214O09Rik Phc2

Down-regulated or lower (294):
Apobec3, Nutf2, Rps11, Rrp9, Snrpb, Eif2s3x, Gm16374, Prmt1, Cct8, Snrpd1, Ubqln1, Hprt1, Timm23, Fkbp4, Cxcr6, Pum3, GM3601, Tomm5, Hspa8, Mthfd1, Rsl1d1, Cacybp, Gm19579, Rrp1b, Fabp5,
Clptm1l, Hba-a2, Hnrnpu, Jpt1, Lgals3, Pabpc1, Aimp2, Mogs, Pgam1, Atp6v0c, Mrto4, Hsph1, Cks2, Mat2a, Crabp2, Btf3, Lad1, Nsun2, Hnrnpab, Il4, Slc25a33, Eif6, Rsl24d1, Sf3b6, Mrps6,
Cct5, Chchd1, Eif3c, Dnttip2, Hsp90ab1, Pepd, Hnrnpa2b1, Mcm2, Rps27l, Nop56, Nudt19, Afg2a, Cish, Ptges3, Anp32e, Snrpf, Hsp90aa1, Dkc1, Mybbp1a, Pgk1, Hif1a, Hk2, Naf1, Hspa1b, Mrpl20,
Coro2a, Igha, Pa2g4, Atf3, Mrfap1, Tfdp1, ADSS, Set, Fasn, Rps9, Cd48, Gars1, Cdk2ap1, Kars1, Rps27a, Rangrf, Cox6c, Ivns1abp, Dars1, Ccnd2, Gpr18, Rpn1, Hsf1, Psmb5, Tnfrsf14,
Cd8b1, Srm, Il2ra, Fbl, Gm7334, Eif3a, Aars1, Lyar, Wdr43, Il3, Morf4l2, Gcsh, Erh, Gtpbp4, Ube2d3, Qdpr, Rab8b, Polr2k, Cycs, Ifng, Eif3j1, Ak2, Nop10, Uqcrc1, Rpl31-ps12,
Hnrnpf, Ccl4, Emg1, Amd1, Ddx39a, Lap3, Npm1, Utp4, Serbp1, Slfnlnc, Csf2, Pfdn6, Noc4l, Sf3b5, Srsf10, Slc16a1, Tnfsf8, Hint1, Grpel1, Tuba4a, Eif3g, Bax, Nop58, Ifi202b, P4hb,
C1qbp, Wdr3, Dnaja1, Pla2g12a, Rgs1, Myc, Cct4, Acot7, Timm17a, Ndufaf4, Hspe1, Dusp6, Skp1, Eif1, Nhp2, Banf1, Capzb, Lta, Alyref2, Sfpq, Hspd1, Swi5, Pkm, Syncrip, Bola2,
Mrps12, Gar1, Gm2223, Srsf9, Tomm40, Pdcd5, Cdc42, Ccl3, Canx, GM19420, Dis3, Rbm8a, Erdr1x, Srsf2, Chsy1, Ddx21, Rbpj, Ahsa2, Trim28, Gbp2b, Cct3, Il17a, Timm10, Rpl36al, Rps27rt,
Gm2710, Ssb, Ubxn4, Rpl7a, Ifrd2, Zfas1, Polr1b, Ranbp1, Adsl, Nucleolin, Gpx1, Rps8, Ahsa1, Hpf1, Pno1, Odc1, Hbb-b1, Shmt1, Gm9790, Gtf2f2, Bst2, Rbbp7, Brix1, Rexo2, Cct2,
Snrpe, Batf, Ddost, Nifk, Pabpc4, Tkt, Gfi1, Cct7, Kti12, Ccl1, Naca, Baz1a, Rrp15, Stip1, Gm6788, Bccip, Eif2s2, Mrpl12, Ldha, Ran, LOC100047604, Nfkbid, Magoh, Rpl10a, Polr1d,
Chchd2, Xcl1, Cd8a, Ybx3, Ifrd1, Snx3, Il13, Tcp1, Hnrnpa3, Eif2b3, Bcap31, Eif5a, Gapdh, Cxcl2, Nme1, Glrx5, Romo1, Tomm20, Rrp1, Snrpa1, Pfdn4, Serpinb6b, Mfap1a, Sco2, Snu13,
Tmem33, Ftsj3, Gzmb, Cox7a2, St13, Hsp90b1, Slc39a7, Atp5f1b, Dnajb1, Atad3a, Cct6a, Tars1, AI504432, Timm8a1, Manf, Psmd12, Nudc, Chordc1, Med30

Gene list: Hsf1 KO mouse GSE41005 sample 2143
Study: GSE41005
